CPC006 HCC515 24H-np-001236-40.0
Homo sapiens, Enrichr library LINCS L1000 Chem Pert

Set type: genes differentially expressed after treatment with a drug or compound
Resource: https://clue.io/

Up-regulated or higher (52):
- RAD23A (RAD23 nucleotide excision repair protein A)
- KCNF1 (potassium voltage-gated channel modifier subfamily F member 1)
- NPRL3 (NPR3 like, GATOR1 complex subunit)
- CHAC1 (ChaC glutathione specific gamma-glutamylcyclotransferase 1)
- LOC440792
- XK (X-linked Kx blood group antigen, Kell and VPS13A binding protein)
- TRIM13 (tripartite motif containing 13)
- CGA (glycoprotein hormones, alpha polypeptide)
- CA3 (carbonic anhydrase 3)
- WASHC3 (WASH complex subunit 3)
- CYP39A1 (cytochrome P450 family 39 subfamily A member 1)
- CAMK2B (calcium/calmodulin dependent protein kinase II beta)
- ADCYAP1 (adenylate cyclase activating polypeptide 1)
- BAZ2A (bromodomain adjacent to zinc finger domain 2A)
- EI24 (EI24 autophagy associated transmembrane protein)
- GAPDH (glyceraldehyde-3-phosphate dehydrogenase)
- ABI2 (abl interactor 2)
- CLCNKB (chloride voltage-gated channel Kb)
- CYP2E1 (cytochrome P450 family 2 subfamily E member 1)
- DUSP22 (dual specificity phosphatase 22)
- CACNG5 (calcium voltage-gated channel auxiliary subunit gamma 5)
- FRMPD1 (FERM and PDZ domain containing 1)
- CAPN9 (calpain 9)
- ADAM28 (ADAM metallopeptidase domain 28)
- ACAA2 (acetyl-CoA acyltransferase 2)
- FBXL6 (F-box and leucine rich repeat protein 6)
- ARAP2 (ArfGAP with RhoGAP domain, ankyrin repeat and PH domain 2)
- CLDN18 (claudin 18)
- AMDHD2 (amidohydrolase domain containing 2)
- HSPH1 (heat shock protein family H (Hsp110) member 1)
- HAVCR1 (hepatitis A virus cellular receptor 1)
- DPF2 (double PHD fingers 2)
- ZNF493 (zinc finger protein 493)
- BNC2 (basonuclin zinc finger protein 2)
- MAP4K5 (mitogen-activated protein kinase kinase kinase kinase 5)
- MAMLD1 (mastermind like domain containing 1)
- ACTG1 (actin gamma 1)
- CALD1 (caldesmon 1)
- DOCK6 (dedicator of cytokinesis 6)
- LOC440434
- CFH (complement factor H)
- BTBD2 (BTB domain containing 2)
- MELK (maternal embryonic leucine zipper kinase)
- STK39 (serine/threonine kinase 39)
- AAGAB (alpha and gamma adaptin binding protein)
- SPDEF (SAM pointed domain containing ETS transcription factor)
- DNAJA2 (DnaJ heat shock protein family (Hsp40) member A2)
- CPSF4 (cleavage and polyadenylation specific factor 4)
- FOXD2 (forkhead box D2)
- POLD4 (DNA polymerase delta 4, accessory subunit)
- TMEM97 (transmembrane protein 97)
- ANKRA2 (ankyrin repeat family A member 2)

Down-regulated or lower (64):
KIF14, IGFBP1, TRAM2, BMP1, RRP1B, CETP, AMH, GCNT3, H4C4, RPL39L, DAXX, ATP6V1D, ARL1, EXOSC4, FOLH1, DUSP3, AGGF1, AMD1, NFATC4, EED, C22orf31, CRK, LINC01565, HLA-DMA, ANKHD1,
LRRC41, GPX7, ADGRE3, ALAD, CHST3, BDH2, ALOX12B, CDKN2D, PIGB, CIAO3, CCDC59, SH3BP5, AKT1, LAMA2, CNOT4, IKBKE, AURKA, KHDC4, ASNS, AMBRA1, EIF4EBP1, IGFBP2, PUF60, AP3S2, CHD8,
ALOX12, GUCY1A2, POP4, COPE, DUOX2, PHKB, ABHD2, PSMG1, PXN, B4GALT7, FASTKD1, ATP6V0A1, ASPH, SNCA
